Screen: Cell-essential genes in YKG-1
Species: Homo sapiens
Database: BioGRID ORCS
Description: To identify gene hits at an FDR < 0.05, ORCS estimated FDRs for the CERES Avana dataset using customized gold-standard positive and negative sets of genes. The custom positive set included genes essential in at least 90% of cell lines in both the CERES Avana dataset (PMID:29083409) and the 10 lines included in Bertomeu et al. (PMID:29038160). The custom negative set included genes essential in zero cell lines from one of the two datasets and in <=10% of the other dataset.
Cells: YKG-1 (Glioblastoma Cell Line)
Setup: Timecourse, 21 Days
Phenotype: cell proliferation
Library: Avana (CRISPRn, knockout, Cas9)
Format: Pool, negative selection
Genes scored: 17670
Analysis: CERES
Hit criterion: Score.2 (FDR) < 0.05
Study: Meyers RM (2017), PMID 29083409

Hits (2188):
RAN, RPL12, POLR2L, DPAGT1, PSMB5, UTP4, GINS2, PSMD7, PSMA3, RPL4, TBC1D3C, SS18L2, WEE1, RPL37, CCT3, MASTL, EEF2, FAU, KIF11, RPL23, AIRIM, PHF5A, PSMA6, RFC3, DYNLRB1,
RUVBL1, EIF2S1, COPB1, LRR1, SRSF2, PSMA1, CDC123, SNRPD1, CHAF1B, CCT4, RRM1, PSMD14, MAK16, LUC7L3, ATP6V0C, ANKLE2, BUB3, RPP21, CDK7, RPS6, SARS1, RPL11, SNRNP200, NELFB, URB1,
CDC45, POLR3A, RPS15A, TRMT112, THAP1, TARS1, SMU1, ESPL1, PSMB3, PCNA, MYC, PRELID1, FARSB, POLR3H, YARS1, KPNB1, VPS25, DBR1, RNGTT, PDRG1, RACK1, SNRPB, EIF5, CHEK1, LYRM4,
HNRNPK, RPS11, PPWD1, RBM22, POLR1C, SOD1, RRM2, PAFAH1B1, ETF1, HNRNPH1, LSM2, SBDS, CDC16, DNAJC9, NOP58, RSL24D1, MIS18A, WDR43, SNRPF, POLR2I, TXNL4A, GINS1, ATP6V1F, RPL9, UTP15,
ALDOA, CDCA8, CWC22, PRPF8, TUBB, CDC23, RPL10A, MED11, NSF, DHX37, CPSF4, HAUS1, RUVBL2, BRF2, PRPF19, INTS11, RPS3, RNPC3, RPS20, SF3A1, PFDN2, DDX49, POLR2B, NCBP2, ATP2A2,
SNAPC1, VCP, TINF2, RPS9, PRPF31, SNU13, ATP6V1B2, POLE2, CIAO1, NIP7, POLD3, SPC24, DDX55, DONSON, BUD31, ZPR1, AURKB, EIF4A1, RPS13, DDB1, RABGGTB, DNAJC17, TIMM10, PUF60, ZMAT2,
RPS16, MMS22L, MED8, RPL18, POLR2E, RPL27, NEDD1, NCAPG, RPL24, FBL, EXOSC8, ELOB, DDX56, WDR82, XAB2, TXN, CDK1, RPL8, SDE2, CDC5L, PSMB4, PRPF38A, KARS1, HYOU1, NEDD8,
SPOUT1, SNW1, GTPBP4, UBTF, GRB2, UBE2N, PRMT1, SAE1, BIRC5, LTO1, RPL3, RPLP2, GEMIN5, SRBD1, DHDDS, RPL31, DUT, PLK1, LONP1, TRAPPC1, TOP2A, ATP6V0B, CPSF1, NFS1, SF1,
POLR1A, QARS1, NUP43, RBM14, RPL7A, ECT2, PPP1R12A, CARS1, NARS1, UBL5, LSM8, DTL, SNRPE, ALG11, MTBP, SNAPC5, ARL2, RBM25, NUP93, CENPN, RRP12, PSMG4, RPL17, YJU2, TSR1,
AFG2B, CKAP5, DTYMK, DPH3, FCF1, POLR2J, PSMA2, NUDT21, CDC20, TUBGCP2, USP5, ISCU, RPL27A, SNRPA1, GPN2, RABGGTA, ACTL6A, RPS27A, TOMM22, PELP1, TIMELESS, DYNC1H1, SF3A2, SRSF3, RPS8,
CDK9, XRN2, TTC27, U2AF2, SYS1, GUK1, ORC6, SF3B3, EIF2B3, SNRPD2, DAD1, MTREX, MCM5, RAD21, RCC1, TRIAP1, RPAIN, YRDC, PSMA4, RPL18A, ATP6V1A, CLNS1A, CDC27, SRP14, PAK1IP1,
EIF1AD, WDR74, OSGEP, WDR5, POLR3B, PRMT5, WBP11, NIFK, CTCF, SSRP1, PCF11, SEH1L, RPL15, RPL5, SRSF7, TAMM41, SNRNP25, RFC2, TRAPPC3, DDX51, PRC1, POLR2D, MED30, COPB2, EIF3E,
HSPA9, SMC2, DHX15, ELP3, PCBP1, ACTR6, DHPS, COPG1, POLR2C, CDAN1, ANAPC11, TRNT1, PSMA5, PWP2, PDCD2, CENATAC, AARS1, EIF3B, TBC1D3H, MVK, SAP18, MCM6, SF3B5, RPS19, NOP10,
EIF4A3, ELP5, TCP1, WDR1, NOC3L, USP36, SSU72, GTF2B, CLP1, RPLP0, NACA, EIF3I, POLR2A, RPS25, CDIPT, GGPS1, TUT1, CIAO3, INTS9, ALG2, XPO1, NDC80, EIF3M, EMC3, XRCC6,
SF3B4, COPA, HARS1, DDX47, EIF3A, MARS1, SMARCB1, HAUS5, HDAC3, NOP16, ANAPC4, NOC4L, RPL7, WDR18, COG3, BANF1, LETM1, WDR12, DDX10, SNRPC, PSMA7, KIF18A, GAPDH, EIF3G, PRPF38B,
NUP85, RPS17, UBE2M, TRAPPC4, SNAPC3, CHMP2A, PDCD11, DHX33, PSMD4, KIF23, HSPD1, MCM7, NOP2, IARS1, EIF3CL, POP5, RPS29, SCAP, HINFP, CDT1, ELP1, MCM2, CHMP6, RPS14, CDC7,
RPA1, SRSF1, ANAPC2, MAD2L2, TONSL, FEN1, CFAP298, SLC39A7, TAF1C, BRIX1, MDN1, CSNK2B, RPS12, DHX8, SEC61A1, EXOSC4, RPS23, POLR3K, EIF3D, SEC13, NOL9, NRDE2, SRP54, SNRNP35, EIF2B2,
HSPE1, WDR75, LSM7, DYNC1I2, FERMT2, RPL14, MNAT1, SBNO1, TTI1, SUPT6H, DDX54, GTF3A, CCNA2, TBCB, GPN1, SNRNP27, UBIAD1, CSTF1, PPP2R1A, GTF2E1, RAE1, WDR3, PHB1, WDR77, MIS18BP1,
RACGAP1, U2AF1, HNRNPC, TAF10, PABPN1, RPL19, OIP5, RPL13, PSMC3, NHP2, CLTC, RPL23A, ERH, TUBG1, COPS6, ALG1, ECD, RPP40, MED6, CHMP4B, IMP3, KRR1, MTOR, RPS3A, MMS19,
YKT6, RTCB, CAPZB, ZNHIT2, CRCP, SPCS3, TOMM40, SGO1, TERF2, PPA1, RNMT, INCENP, CENPW, DDX24, SMC3, SNAPC2, SCFD1, NUF2, TBCA, NCAPD3, PELO, IMP4, NOP56, PSMB6, PPP4C,
NDOR1, WDR55, INTS3, RPP30, CENPK, VARS1, GINS4, CCT2, GEMIN6, GTF2A2, EBNA1BP2, WDHD1, EIF3F, UBA2, BUD23, SUPV3L1, DCTN5, ZNHIT3, PSMD13, HSPA5, SMC4, NOL10, ROMO1, RPS24, RPS28,
GINS3, KTI12, ZCRB1, ELP6, THOC7, POLR2G, NOB1, TRRAP, PAM16, NAA50, POLR1H, TMA16, SAP30BP, VHL, RBBP6, RIOK2, IPO7, EIF2B1, RSL1D1, METTL1, RPA3, RPL37A, URM1, PSMC6, ATP6V1G1,
ZMAT5, NMD3, GPN3, EFTUD2, CSTF3, POLE, EXOSC6, SRSF10, CDC42, RAD51, SUPT5H, CPSF2, ACTR2, USPL1, SPC25, MCM4, DDX41, TBL3, SNRPG, RPS18, WARS1, ARIH1, PABPC1, ACTR10, PMPCB,
PRIM1, POLA2, HNRNPM, TRAPPC11, SHQ1, NOL6, PRELID3B, ABCE1, MED17, RPL32, NCAPG2, SENP6, NOP9, SFPQ, HAUS3, COPS5, BUB1B, RPN1, SREBF1, AFG2A, XPO5, DDX5, AK6, RPA2, PREB,
COPS3, PKM, EIF3H, TAF6, HMGCS1, EMC7, ARMC7, NAA15, CIAO2B, DMAP1, KANSL3, CMTR1, EXOSC10, PRPF6, SF3B1, EEF1G, TRAPPC8, RPL34, URI1, PGS1, MRPL21, DARS1, YARS2, ARCN1, SON,
PYROXD1, UBE2L3, RPL35, AURKA, CPSF3, UBR4, DDX11, CENPA, PPAN, DOHH, ZNF830, MED4, CCT5, CHD4, SF3A3, CHORDC1, RBM39, METTL14, XRCC3, POLR2F, NCAPH2, ISY1, GRWD1, THOC5, POLR1B,
PSMB2, MRTO4, ZBTB35, DCTN2, SACM1L, RFT1, GNB1L, RPLP1, ELL, UFM1, PFDN6, SRFBP1, NVL, CSE1L, EFL1, TPT1, PTK2, TANGO6, UTP20, GET1, PCBP2, MTPAP, PCID2, PMPCA, KIN,
PHB2, CTU2, SRSF11, METTL16, RMP64, PSMC5, DCTN6, BRF1, EPRS1, BOP1, TARDBP, MRPL43, UTP3, GRPEL1, PSMG2, GNL2, EEF1A1, FNTB, RBBP5, TNPO3, CRNKL1, TSEN54, CCNH, ALG14, CCND1,
HNRNPU, LSM3, HEATR1, GSPT1, CDCA5, RRS1, ERCC2, MRPL33, DNAJC11, MRPL57, CDC6, NUS1, RPS2, BORA, GPS1, NELFA, GTF2H4, KAT8, NAT10, TAF8, HJURP, SUPT16H, MLST8, EIF5A, SF3B2,
EXOSC2, NUP155, THOC1, UFD1, TUBGCP5, MRPS23, TAF5, POLR2K, MVD, PLRG1, BYSL, PMF1, PKMYT1, FOXD4, THOC3, FBXO5, RPL38, PSMB7, SNRPD3, CNIH4, TIMM44, MFAP1, LSM6, NUTF2, IK,
TRMT5, ZNF207, RPL36, SMG6, POLD1, NPLOC4, THG1L, ITGB5, PI4KA, CHCHD4, UNC50, HAUS4, NUP62, INTS5, KCMF1, MRPL38, UBA3, PLK4, MRPL39, MED22, SART1, GTF2A1, RPAP1, PPIL4, HNRNPL,
DNAAF10, MED18, TBCD, RTRAF, NAE1, PAXBP1, TOP3A, FDXR, MOCS3, DICER1, NXF1, NSA2, AASDHPPT, NUBP2, TICRR, RANGAP1, DDX42, AFG3L2, CHERP, ANAPC1, ADAT2, RPTOR, NUP205, HSCB, RAD51D,
TUBGCP4, POT1, RPL26, TMED2, NOPCHAP1, VPS13D, TMEM258, NHLRC2, TOMM20, COPS4, ST20-MTHFS, TAF7, ACSL3, SNUPN, UBE2I, SNRNP70, ATP6V1E1, EP400, NRBP1, COPZ1, PTCD3, NUP133, PPP6C, NOLC1, ILK,
RBM48, RTF2, LSG1, PSMD3, RPL28, ATP6V1D, ZNF559, RNF8, CUL1, SLC7A6OS, MED26, PPP1R7, RBM8A, UTP11, UPF2, TEN1, IFITM3, SART3, TUBA1C, POLR2H, TIMM13, CCDC86, TBCC, INTS4, FARSA,
TLN1, NCBP1, ANAPC5, HEMK2, SUGT1, PTPN11, SYF2, MAD2L1, GFER, SPDL1, CHAF1A, NRF1, YEATS4, MARS2, GAR1, CACTIN, RRP1, CCNK, RBM19, EMC1, ILF3, SKIC8, GET3, ATL2, ELAC2,
TTC4, RIOK1, ATP1A1, NOL8, SMN2, NAPA, CIAPIN1, EXOSC3, VPS51, TELO2, ACTR1A, RPL6, NUP214, VMA22, KDM8, NSMCE1, DDX19A, SLU7, RBBP4, DDX20, SYMPK, SCD, RPS15, POLR1E, SMG1,
BMS1, RAD9A, IARS2, RRP7A, ZBTB11, GTF3C6, RPS7, PRPF4, RPF2, TSPYL5, MBTPS1, PNPT1, CUL2, DDX23, KAT5, HSD17B12, PPIL2, CCT8, MRPL49, TTK, SRP72, GARS1, MEN1, NUCLEOLIN, IPO13,
FMC1-LUC7L2, BUD13, CRKL, NPAT, PPRC1, BAP1, WDR25, U2SURP, PPP2CA, PSMD1, SKP2, JAZF1, ANAPC15, ATP5F1B, MCM3AP, STX5, PES1, NOP14, MICOS10, RPS5, TARS2, EIF2B5, PSMG1, MRPL15, POTEG,
TPX2, EXOSC5, KDM2A, SNAPC4, UTP18, ACIN1, PPP1R8, NLE1, PSMC1, METAP2, TMED7, PSMD2, DET1, ITGAV, ANKRD20A2P, ISCA2, AGAP6, ATP5ME, CEBPZ, NAPG, GTF2H1, POLD2, PFN1, NUP54, RAD51C,
PPIE, SPCS2, GJA3, RPS21, DR1, FAM25G, EIF6, MRPL10, WWTR1, FOSL1, PPIA, DOLK, RBM17, ACTR8, TERF1, DDX21, CDC37, STN1, INTS1, DCTN3, DDX27, EIF2B4, TPRKB, METAP1, MCMBP,
POLR3F, SSB, POLR3C, NUP88, PTPA, RNASEH2C, CHCHD1, EXOSC1, TUBGCP3, CHMP3, UTP23, NOL12, CDK11A, DDOST, DNAJC8, WDR70, PPP1R11, GCN1, CNOT1, MRPS6, CTR9, STX18, NAF1, RAB18, YAE1,
RBMXL1, CTNNBL1, PPP1R10, ILF2, VPS28, RPS19BP1, NAA20, SLC35B1, POLR3E, MCM3, NBAS, VIRMA, RPP14, TRAPPC5, STAG1, LSM4, TUBGCP6, RFC5, ATP5F1E, ZNHIT6, ATF4, TPI1, COPS8, ELP2, SF3B6,
KRI1, CTDP1, PGAP2, RGPD6, MRPS5, WNK1, ZC3H8, DPH5, GTF3C5, RBBP8, PRPF3, HMGCR, ESF1, COPE, NUP160, LTV1, DPH6, URB2, DNLZ, EEF2KMT, GMPPB, NCAPD2, HARS2, RCL1, AQR,
H2BC11, ARFRP1, H2BC4, PFDN1, CDC73, DHX9, EIF4E, RNF4, NDC1, HIRA, CENPT, DDX18, PRPF40A, TFIP11, HSPE1-MOB4, PMVK, RAD17, MRPS16, SRP68, MRPL27, TXNL4B, MRPS34, IFITM2, RAC1, MRPS12,
RARS1, VMA12, PSMG3, CINP, SEM1, AKIRIN2, LSM5, TAF1D, SKP1, SARS2, HAUS6, BANP, CWF19L2, NUP35, CCT6A, RPAP2, RIC1, EMC4, DIS3, NUP98, CCNB1, E4F1, ESS2, GTF2F2, DCLRE1B,
RPL17-C18orf32, KRABD5, PSMD6, BRD4, GBF1, RRN3, YJU2B, ANAPC13, SETD1A, NAA25, XRCC2, CCDC59, SEC61G, ABCF1, PRORP, MRPL53, PWP1, RPF1, MPHOSPH10, IPO11, SUMO2, CTC1, MFN2, AARS2, RPRD1B,
FASN, BCAR1, GTF2H2C, GFM1, TRAIP, FAM86B1, MRPL41, AHCTF1, NCAPH, TAF2, ORC1, FIP1L1, CYCS, PDAP1, ATP5F1D, TSG101, MYBBP1A, H2BC14, CSNK1A1, MRPS11, MED7, SMNDC1, GOLGA8K, THAP11, TIMM9,
RNPS1, CTDNEP1, H3C15, MZT1, CEP131, SURF6, NUBP1, MRPS21, GNL3, TACC3, GOSR2, CCT7, IPO9, PSMD11, DDX59, NOP53, BARD1, MRPL12, RBM28, PPP1R2, CRLS1, TIPIN, GGTLC2, SASS6, INTS7,
MAT2A, SIN3A, PNKP, CDK2, CHMP5, ZC3H18, PTPMT1, FURIN, PAF1, MRPL4, RPL36AL, MED9, SRRM1, CNOT3, DPH1, CENPE, PPARGC1B, KRTAP4-2, NSMCE3, PDCL, MRPL18, MET, INTS8, ZNF317, UTP6,
FXN, NR2C2AP, GOLGA6A, SMC5, MED28, TTI2, CEP43, AQP7, C9orf78, MRPL20, FDPS, PPIH, ICE1, CCAR1, SRP19, CMPK1, YBX1, LSM11, BDP1, NELFCD, HYPK, RAB6A, TGS1, CENPP, HECTD1,
MRPL35, NUCB1, EIF4G1, DHX16, DCTN4, ARGLU1, ACLY, OTOP1, GTF3C4, TUBB8, C3orf38, MTG2, ANKRD49, BRD2, VMP1, MIS12, GET4, SNRNP48, NFYB, DNAJA3, PGD, PDCD6IP, PGAM1, EXOSC7, EXOC3,
TEAD1, SRP9, UQCRH, OR1D2, NUMA1, TRMT61A, EARS2, TTC1, EEF1B2, TUBA1B, EIF4G2, BUB1, COG2, MRPS9, TTF2, SNF8, PPP1CB, MRPS27, GOLGA6L1, COX5A, DCAF4, MRE11, SRSF6, GLRX5, GEMIN7,
GTF3C2, SMC6, UBE4B, EXOSC9, LARS1, PSMC2, PTPN23, CDC40, CFL1, NFYC, RARS2, HMGN2, LINC03124, C1QBP, VARS2, DDX52, POLR1F, DIMT1, MRPL23, PRRC2A, POC1A, NELFE, NUDC, ERCC3, NPEPPS,
PSMD12, FTSJ3, HSP90B1, UBE2C, SDC1, ORC3, MRPS24, GLE1, MIPEP, ATP5F1C, SFSWAP, ZNF574, SMARCE1, LRRC37A3, BRAT1, COG7, INO80, MEPCE, RMI1, TEX10, MRGBP, MED21, KRTAP5-7, GALP, ZNF492,
ATP5MF, HSPA14, TSC22D2, MAU2, EPN3, WDR33, MRPS35, WDR4, PTBP1, MRPL19, ALG1L1P, ARPC4, PSMB1, CCND3, MAGOH, SDHD, CCDC174, MRPL3, ZNG1B, COG4, SEC62, RPAP3, YEATS2, UBC, RPSA,
COG1, SNIP1, NUP107, PDPK1, AGAP5, WDR7, DCTN1, EWSR1, EXOC1, E2F6, NDUFS5, MSTO1, DPH2, ORC4, H2BC13, PLA2G10, NDUFA6, HSF1, ZC3H10, ZNG1C, UBA5, TP53RK, BPTF, TIMM29, ELP4,
DPF2, TPP2, MRPL17, MRPL44, NOL11, RPL7L1, UPF1, RPS27, KCTD10, CCDC144NL, GTF2E2, NOC2L, RPN2, COP1, DDX6, SEC16A, MRPS14, XYLT2, RBX1, NFRKB, RHEB, MRPL40, WDR46, NKAPD1, ZBTB17,
ZW10, TWNK, LRPPRC, INTS14, ATP6V1H, MRPL13, ATR, ZNF622, PSMC4, NBPF3, COA7, TPR, LARP1, NUFIP1, PRODH, PRDM10, MRPL54, UBALD2, RICTOR, RHOQ, MRPL32, UNC45A, ATP5F1A, WDR24, NIPBL,
PIGS, SERBP1, MRPL9, PPP2R3C, MYH9, CFDP1, DNM1L, RPP38, IER3IP1, CDK6, FAM32A, PPP4R2, GOLGA6L6, CPD, POLG2, MRPL14, TSEN34, RNF14, RBAK-RBAKDN, STIL, OR5K2, SRCAP, CNN2, SKA3, OSTC,
NCKAP1, USP7, RNF20, UCHL5, NSUN4, METTL3, HAMP, RINT1, CENPH, 729574, GTF3C3, H2BC6, PPP1R15B, TMED10, SNRNP40, SUPT4H1, AAMP, ZNF254, FARS2, POP1, HNRNPA2B1, OR2T3, TNS3, MED1, MED10,
DRAP1, MRPS30, XRCC1, ZNF407, EIF4B, MRPL2, DSN1, YPEL5, COX7C, ALYREF, EIF3J, KIF15, GGNBP2, CPSF6, PFDN5, MRPL34, UBA52, CYB5B, TEDC1, MRPL16, RANBP2, TICAM2, YY1, MRPS22, POP7,
TFB2M, KANSL1, SPRTN, NOTCH2NLA, COASY, KRT10, WDR48, ANKS6, POLR3D, LIN52, PHAX, CEP192, HEATR3, ZNG1E, ANAPC10, EXT2, DRG1, PDCD6, SOX9, EXT1, RNASEH2A, SDAD1, POU5F1B, LIMS1, METTL17,
SLC35B2, PIGV, CRK, PRKRA, ZFC3H1, TFAM, MRPS18B, CRIPTO, ARPC3, KIF14, TSEN2, GSTT2B, MRPL55, COX17, PNO1, GGT1, POMP, TRIM49C, MRPL28, EAF1, DENR, FOXK1, INS, PAXIP1, RPL30,
ATP6V1C1, RPE, C19orf25, CENPC, MRPL36, UFL1, YIPF5, TRUB2, H2AC12, TAF1B, H2BC18, MED29, IFT70A, VPS54, NSMCE2, POLRMT, STRN, KNL1, REV3L, CDC26, WHAMM, HMGA1, SLC25A26, DDX46, TIPARP,
ERAL1, STRAP, KLF7, STON1-GTF2A1L, MIMS1, ZNF442, MED27, TOPBP1, BMPR1A, PSME3, OR4F4, LRRC37B, RFC4, SCAF4, BCLAF1, BRCA2, MRPS31, TAF3, RANBP3, ZCCHC9, CEP85, SPATA31A6, ANKRD11, PHF12, POLR1G,
TBC1D3B, DDX28, MRPS7, EXOC5, EMC6, TAF12, MRPL22, CDK4, ATRIP, MRPS2, QRSL1, NDUFAB1, TMEM167A, PIK3C3, UFSP2, NOM1, XRCC5, DBF4, H2AC13, ZSCAN20, CFAP20, RGP1, MTG1, H2AC20, NPIPA1,
MED19, GRSF1, NUDT4, COX15, PPME1, PRPF18, BLTP2, WDR83, AURKAIP1, ABCG1, COPS2, GTF3C1, PNN, PXN, GPI, LIN9, USP39, SOD2, PDCD7, RTTN, RRP15, ATXN7L3, GPAT2, SRPRA, LENG8,
ACTR5, HAUS8, SUGP1, OR11H1, BTF3, UTP25, LSM10, NUP58, RBM42, KMT2B, SEPHS1, BAZ1B, GAB1, AGO1, ZWINT, ARRB1, CFD, SRPRB, KLC2, PTMA, ZFP69B, ADAT3, GEMIN4, SAMM50, GTF2H3,
HS6ST1, NDUFB4, BCAS2, CYC1, ORC5, PPA2, OR7D4, MED20, NDUFS1, SEC61B, EIF3L, COIL, RPUSD4, POLQ, EDAR, NSL1, COG6, MRPL48, UQCRB, TCOF1, RAB10, MYO1H, RCC1L, ARGFX, PRKRIP1,
DLG5, MRPL50, DDI2, RFC1, MANF, H2AC14, ACTB, UBE2D3, REXO2, ARPC2, NUP50, YTHDC1, POP4, DDX1, UBALD1, RPL41, ATP5PB, PDS5A, HMGB1, LARS2, FNTA, TRIM28, SPDYE1, TDP2, NPB,
BBLN, DLG1, BRCA1, ZMYND8, C1QTNF4, TOP1, TAF4, COG8, NOS1AP, EXOC4, ACOT12, PUM1, PSMD8, KANSL2, GABPB1, H2AC4, RSAD1, CXCL14, OR1E2, INO80B, CTU1, EXOC2, EMC2, TBP, OR7A10,
VEZT, TIMM23, TIMCC, NDST1, PSME1, MRPS10, PRAMEF6, UQCRFS1, CHMP7, TBCE, PPM1E, PA2G4, DIDO1, MRPS26, ADRM1, RNF123, ATP5MC1, RTF1, NGRN, PDK2, CXXC1, FRG2, UQCRQ, OPA1, RPL35A,
C19orf53, H2AX, GLMN, MRM2, TMED8, TSFM, RNF168, ASB4, MED31, ABT1, ZC3H13, CHTF8, NPIPA5, NPM3, TUBA1A, GLTPD2, CEP152, GTF2H2, C1orf74, PALM2AKAP2, TBC1D20, MRPS18A, SKA1, DHX36, WBP1L,
FAM120A2P, MTRNR2L8, RSRC2, TRA2B, GOLGA8N, CEP55, NFKBIE, WTAP, USE1, ZNF335, FOXA2, NDUFB6, COQ4, DAP3, CYFIP1, DGCR8, VWA1, BTBD9, BRK1, TCERG1, ATP5MG, ZFP90, MRM3, OR1J1, UPF3A,
LIN54, HNRNPCL1, PTAR1, NOL7, PCNX3, LENG1, FLII, DPPA5, ACD, VRK1, SLC30A9, NDUFAF7, CCDC9, DPY30, FNBP4, ATXN10, TXN2, PDE4DIP, ZFP36L1, MRPL1, B3GALT6, ZNF676, PRKAR1A, CCDC137, BCL9,
DERL2, CCDC6, USP8, VPS41, ZNF382, IPO5, HNRNPR, OSBP, POTEH, BCCIP, MRPL46, FOXD4L6, SPAG5, PARS2, USP37, GEMIN2, ADSL, ABHD11, MST1, ARID1B, KAT7, TOMM70, TAF1A, UBAP1, SAP130,
GMNN, MCRS1, POLG, CBX1, NPM1, CAP1, COX6C, LCN10, METTL23, EIF5B, GAK, PTCD1, LMNA, NBEAL1, OR8D1, MRPS25, CCDC144A, TADA3, SET, STRIP1, THAP12, INTS13, SCYL1, SUPT3H, CHD1,
LCE1C, SMG5, ANLN, MAX, PPP1CA, COX18, USP1, ELMO2, PIGO, ESPN, NDUFAF3, DHX38, SLC31A1, H3-3A, ATP6V0D1, ZNF217, SHOC2, INTS12, LTBP3, PDE12, RNF40, INTS2, AHCY, ALG12, OR4K1,
BOD1L1, EIF2S2, ARF4, TBC1D28, APC, MSL1, JUN, RPL13A, GOLGA2, TNNT2, HOXD13, ABCB10, CBLN1, PUS3, ASNS, RPS10, ACTR3, ANKRD36, OLFML2A, KATNB1, EPOP, UQCRC2, SRRM2, HOXC10, MAPKAP1,
WAC, WDR26, PI4KB, CREBBP, H3C13, SLX9, STARD7, MRPL51, MRPL37, TIGD1, WDTC1, HLA-C, ZBTB4, SMG8, SARNP, RFFL, RNASEK, RRP36, ICMT, FGFR1, CAMLG, CYS1, RGPD2, STAT5A, DAXX,
SRF, MRPL45, COA6, CBFB, MRPL58, H2BC10, GSDMA, TRIM37, VPS72, MKNK1, ASS1, TUSC3, NGLY1, DPY19L2, ADAM11, ADAR, MED25, HSD17B4, SSBP1, CHTF18, NASP, MT2A, NUDCD3, TEDC2, SAMD4B,
ZNF629, SLC25A3, MRPS18C, TEAD4, CUL3, ETFB, SYT1, ARID2, ZNF816-ZNF321P, NDUFAF8, PPAN-P2RY11, KIF20A, PISD, MYBL2, KRTAP10-9, VPS4A, CSH2, BTF3L4, TLCD1, ACTR1B, DOLPP1, SEPSECS, SEC63, GNAQ, MOK,
KLHL11, HUS1, KIF18B, COQ2, CLSPN, OR2M3, OR2T29, CPOX, TUBD1, EAPP, BIRC6, CNEP1R1, PRR5-ARHGAP8, RAB1B, TMEM41A, FASTKD5, OR2T5, CHMP1A, ARHGAP11B, SPDYE2, NOA1, FABP5, MGAT1, USP10, ASH2L,
AAAS, HCRTR1, SLC9B1, RHOA, ERVW-1, MEAF6, VCL, ARL4D, TRMT6, ACACA, PIK3R4, ZNF511, DDN, SDHAF2, UBE2Z, TBL1XR1, NAA35, PPY, KNTC1, CNOT9, COX5B, TFB1M, TMEM127, KRTAP5-9, GID4,
GOLGA6L10, NDUFA2, KLF16, AP2M1, IYD, TROAP, MOG, CENPX, TNRC18, RAD50, PRP4K, H2AC18, EIF5AL1, KRTAP9-8, PPP6R3, CKAP2, CYB5R4, SETDB1, H2AZ1, CIRSR, PYM1, OLFML3, JOSD1, FOXF1, CWC25,
CENPU, DROSHA, SP2, PET117, CORO7-PAM16, APOC1, FGFR1OP2, XPOT, STT3B, CACNB3, RAD52, PTTG1, ODR4, INTS10, CDC25B, PNISR, ELOC, MRPL30, SLC39A9, CIZ1, RBFA, FBXW11, FAM133B, C12orf56, TMX2,
EXOC7, COX11, FOXM1, ZRANB2, TFDP1, ATP5PO, RUMY2, DEK, ATG2A, ZACN, SCRN2, LPAR1, SRD5A3, SYT15, TEFM, ST20, NBPF11, PIGH, NGDN, PDCD5, NBPF15, TVP23C, H2BC3, ADPRS, RPUSD3,
RAPGEF1, PSD4, ESCO2, CCDC85B, KCNJ4, TGFBR1, NDUFA11, AMFR, MCAT, SUDS3, ZBTB7A, DCPS, TECPR2
